# CB-92-VC05_10uM

Organism: Homo sapiens
Source: Harmonizome dataset NIBR DRUG-seq U2OS MoA Box Gene Expression Profiles
Set type: drug perturbation
Association: gene-drug perturbation associations by differential expression of gene following drug perturbation
Measurement: gene expression by RNA-seq

Dose=10uM, Betp, covalent positive allosteric modulator of GLP1R targeting GLP1R (Novartis, 49868481)

Increased expression (130):
- FTL (ferritin light chain)
- MT2A (metallothionein 2A)
- UPP1 (uridine phosphorylase 1)
- HMGA1 (high mobility group AT-hook 1)
- NDUFAF8 (NADH:ubiquinone oxidoreductase complex assembly factor 8)
- FTH1 (ferritin heavy chain 1)
- MFSD2B (MFSD2 lysolipid transporter B, sphingolipid)
- BLVRB (biliverdin reductase B)
- VAPA (VAMP associated protein A)
- CDPF1 (cysteine rich DPF motif domain containing 1)
- RPS2 (ribosomal protein S2)
- HBA2 (hemoglobin subunit alpha 2)
- CCDC85B (coiled-coil domain containing 85B)
- FAU (FAU ubiquitin like and ribosomal protein S30 fusion)
- TMEM147 (transmembrane protein 147)
- MRPL36 (mitochondrial ribosomal protein L36)
- NME1 (NME/NM23 nucleoside diphosphate kinase 1)
- SNU13 (small nuclear ribonucleoprotein 13)
- IRAK1 (interleukin 1 receptor associated kinase 1)
- RPL41 (ribosomal protein L41)
- SRMS (src-related kinase lacking C-terminal regulatory tyrosine and N-terminal myristylation sites)
- PSMB3 (proteasome 20S subunit beta 3)
- MMP3 (matrix metallopeptidase 3)
- KRT18 (keratin 18)
- RPL18A (ribosomal protein L18a)
- YDJC (YdjC chitooligosaccharide deacetylase homolog)
- ADRM1 (ADRM1 26S proteasome ubiquitin receptor)
- BOP1 (BOP1 ribosomal biogenesis factor)
- RPSA (ribosomal protein SA)
- EIF4EBP1 (eukaryotic translation initiation factor 4E binding protein 1)
- SNRPD2 (small nuclear ribonucleoprotein D2 polypeptide)
- NOP53 (NOP53 ribosome biogenesis factor)
- COTL1 (coactosin like F-actin binding protein 1)
- ZNF593 (zinc finger protein 593)
- RPS5 (ribosomal protein S5)
- OAZ1 (ornithine decarboxylase antizyme 1)
- IL18 (interleukin 18)
- MRPL12 (mitochondrial ribosomal protein L12)
- NHP2 (NHP2 ribonucleoprotein)
- CSRP1 (cysteine and glycine rich protein 1)
- BAX (BCL2 associated X, apoptosis regulator)
- EXOSC4 (exosome component 4)
- RUVBL2 (RuvB like AAA ATPase 2)
- BEST1 (bestrophin 1)
- DNPEP (aspartyl aminopeptidase)
- NOP56 (NOP56 ribonucleoprotein)
- ETFB (electron transfer flavoprotein subunit beta)
- PSMA7 (proteasome 20S subunit alpha 7)
- ZNRD2 (zinc ribbon domain containing 2)
- RPLP2 (ribosomal protein lateral stalk subunit P2)
- GADD45GIP1 (GADD45G interacting protein 1)
- AURKAIP1 (aurora kinase A interacting protein 1)
- RPL28 (ribosomal protein L28)
- BOLA2B (bolA family member 2B)
- PSMB6 (proteasome 20S subunit beta 6)
- MT1E (metallothionein 1E)
- SSR3 (signal sequence receptor subunit 3)
- APRT (adenine phosphoribosyltransferase)
- NUDC (nuclear distribution C, dynein complex regulator)
- RPS18 (ribosomal protein S18)
- KIFC3 (kinesin family member C3)
- RPL8 (ribosomal protein L8)
- RNF145 (ring finger protein 145)
- SNX8 (sorting nexin 8)
- ETV4 (ETS variant transcription factor 4)
- IFRD2 (interferon related developmental regulator 2)
- RPLP0 (ribosomal protein lateral stalk subunit P0)
- GSTO1 (glutathione S-transferase omega 1)
- NAA10 (N-alpha-acetyltransferase 10, NatA catalytic subunit)
- TRPM2 (transient receptor potential cation channel subfamily M member 2)
- RHOF (ras homolog family member F, filopodia associated)
- IMPDH1 (inosine monophosphate dehydrogenase 1)
- SLC25A37 (solute carrier family 25 member 37)
- PSMC3 (proteasome 26S subunit, ATPase 3)
- RPL29 (ribosomal protein L29)
- RPL35 (ribosomal protein L35)
- CLIC1 (CLIC family member 1)
- RPL37A (ribosomal protein L37a)
- SDC4 (syndecan 4)
- RXYLT1 (ribitol xylosyltransferase 1)
- CD44 (CD44 molecule (IN blood group))
- PYCR1 (pyrroline-5-carboxylate reductase 1)
- ATP6V0B (ATPase H+ transporting V0 subunit b)
- ALG3 (ALG3 alpha-1,3- mannosyltransferase)
- RPS27 (ribosomal protein S27)
- SLC25A21 (solute carrier family 25 member 21)
- PRELID1 (PRELI domain containing 1)
- FDXR (ferredoxin reductase)
- PFN1 (profilin 1)
- PLK3 (polo like kinase 3)
- VGF (VGF nerve growth factor inducible)
- IMP4 (IMP U3 small nucleolar ribonucleoprotein 4)
- NME1-NME2 (NME1-NME2 readthrough)
- WDR46 (WD repeat domain 46)
- TAF10 (TATA-box binding protein associated factor 10)
- EDF1 (endothelial differentiation related factor 1)
- SPHK1 (sphingosine kinase 1)
- ADGRE1 (adhesion G protein-coupled receptor E1)
- FARSA (phenylalanyl-tRNA synthetase subunit alpha)
- IFITM3 (interferon induced transmembrane protein 3)
- CTU1 (cytosolic thiouridylase subunit 1)
- SYTL3 (synaptotagmin like 3)
- TGM2 (transglutaminase 2)
- CRYAB (crystallin alpha B)
- MRPS25 (mitochondrial ribosomal protein S25)
- RACK1 (receptor for activated C kinase 1)
- S100A9 (S100 calcium binding protein A9)
- DNPH1 (2'-deoxynucleoside 5'-phosphate N-hydrolase 1)
- TMEM208 (transmembrane protein 208)
- TPSB2 (tryptase beta 2)
- NOP16 (NOP16 nucleolar protein)
- EVA1A (eva-1 homolog A, regulator of programmed cell death)
- SSNA1 (SS nuclear autoantigen 1)
- LYPLA2 (lysophospholipase 2)
- HRNR (hornerin)
- PAXX (PAXX non-homologous end joining factor)
- LINC02762 (long independently transcribed non-coding RNA 2762)
- PTGES3L-AARSD1 (PTGES3L-AARSD1 readthrough)
- SAMD4A (sterile alpha motif domain containing 4A)
- WDR74 (WD repeat domain 74)
- ATOX1 (antioxidant 1 copper chaperone)
- EIF3G (eukaryotic translation initiation factor 3 subunit G)
- MRPL52 (mitochondrial ribosomal protein L52)
- RPL19 (ribosomal protein L19)
- RPL35A (ribosomal protein L35a)
- TOMM5 (translocase of outer mitochondrial membrane 5)
- MRPL13 (mitochondrial ribosomal protein L13)
- SPATC1L (spermatogenesis and centriole associated 1 like)
- EIF3C (eukaryotic translation initiation factor 3 subunit C)
- EIF3I (eukaryotic translation initiation factor 3 subunit I)

Decreased expression (149):
- TPM1 (tropomyosin 1)
- MFAP2 (microfibril associated protein 2)
- TMSB4X (thymosin beta 4 X-linked)
- MAGED1 (MAGE family member D1)
- CXCL14 (C-X-C motif chemokine ligand 14)
- RRM2 (ribonucleotide reductase regulatory subunit M2)
- GSN (gelsolin)
- DHRS2 (dehydrogenase/reductase 2)
- KRT75 (keratin 75)
- TNNI3 (troponin I3, cardiac type)
- STMN1 (stathmin 1)
- HAPLN1 (hyaluronan and proteoglycan link protein 1)
- FOXO6 (forkhead box O6)
- RARRES2 (retinoic acid receptor responder 2)
- WNT11 (Wnt family member 11)
- PDXK (pyridoxal kinase)
- SERPINH1 (serpin family H member 1)
- RBP1 (retinol binding protein 1)
- C1orf198 (chromosome 1 open reading frame 198)
- PCLAF (PCNA clamp associated factor)
- SLC12A7 (solute carrier family 12 member 7)
- COL1A1 (collagen type I alpha 1 chain)
- SEPTIN6 (septin 6)
- COL16A1 (collagen type XVI alpha 1 chain)
- FXYD6-FXYD2 (FXYD6-FXYD2 readthrough)
- MARCKSL1 (MARCKS like 1)
- CALM2 (calmodulin 2)
- SMIM29 (small integral membrane protein 29)
- RAB11FIP4 (RAB11 family interacting protein 4)
- KRT17 (keratin 17)
- PDLIM1 (PDZ and LIM domain 1)
- LOXL4 (lysyl oxidase like 4)
- IDH2 (isocitrate dehydrogenase (NADP(+)) 2)
- CALR (calreticulin)
- ERG28 (ergosterol biosynthesis 28 homolog)
- GABARAP (GABA type A receptor-associated protein)
- IGFBP5 (insulin like growth factor binding protein 5)
- NXN (nucleoredoxin)
- BMP4 (bone morphogenetic protein 4)
- GSTM4 (glutathione S-transferase mu 4)
- SPARC (secreted protein acidic and cysteine rich)
- CIRBP (cold inducible RNA binding protein)
- APLP1 (amyloid beta precursor like protein 1)
- CENPF (centromere protein F)
- FOLR2 (folate receptor beta)
- CTNND1 (catenin delta 1)
- FOXS1 (forkhead box S1)
- TUBB (tubulin beta class I)
- NOTCH3 (notch receptor 3)
- DNAJC1 (DnaJ heat shock protein family (Hsp40) member C1)
- HSD17B4 (hydroxysteroid 17-beta dehydrogenase 4)
- HMGN2 (high mobility group nucleosomal binding domain 2)
- PTK7 (protein tyrosine kinase 7 (inactive))
- ZKSCAN2 (zinc finger with KRAB and SCAN domains 2)
- MCM7 (minichromosome maintenance complex component 7)
- FEN1 (flap structure-specific endonuclease 1)
- PHLDA1 (pleckstrin homology like domain family A member 1)
- MCM3 (minichromosome maintenance complex component 3)
- SSC4D (scavenger receptor cysteine rich family member with 4 domains)
- ARHGEF40 (Rho guanine nucleotide exchange factor 40)
- MAGED4B (MAGE family member D4B)
- BIRC7 (baculoviral IAP repeat containing 7)
- CENPM (centromere protein M)
- NREP (neuronal regeneration related protein)
- EPHB3 (EPH receptor B3)
- CDCA8 (cell division cycle associated 8)
- DBI (diazepam binding inhibitor, acyl-CoA binding protein)
- ENO2 (enolase 2)
- WNT6 (Wnt family member 6)
- SFTPA2 (surfactant protein A2)
- CDCA3 (cell division cycle associated 3)
- CLSTN3 (calsyntenin 3)
- HSPA5 (heat shock protein family A (Hsp70) member 5)
- TMEM106C (transmembrane protein 106C)
- CRABP2 (cellular retinoic acid binding protein 2)
- CTSL (cathepsin L)
- NUCKS1 (nuclear casein kinase and cyclin dependent kinase substrate 1)
- PAPSS1 (3'-phosphoadenosine 5'-phosphosulfate synthase 1)
- HSPB1 (heat shock protein family B (small) member 1)
- MOV10 (Mov10 RNA helicase)
- ARL4C (ARF like GTPase 4C)
- RNF5 (ring finger protein 5)
- FAM111A (FAM111 trypsin like peptidase A)
- TMEM37 (transmembrane protein 37)
- GID8 (GID complex subunit 8 homolog)
- CERCAM (cerebral endothelial cell adhesion molecule)
- TLN2 (talin 2)
- MXD3 (MAX dimerization protein 3)
- SCD (stearoyl-CoA desaturase)
- HNRNPD (heterogeneous nuclear ribonucleoprotein D)
- CCNC (cyclin C)
- APOBEC3B (apolipoprotein B mRNA editing enzyme catalytic subunit 3B)
- NCAPD2 (non-SMC condensin I complex subunit D2)
- GNAZ (G protein subunit alpha z)
- MAP1B (microtubule associated protein 1B)
- MDK (midkine)
- RAB33B (RAB33B, member RAS oncogene family)
- IMPA2 (inositol monophosphatase 2)
- CHRD (chordin)
- HLA-B (major histocompatibility complex, class I, B)
- RNF187 (ring finger protein 187)
- GAS6 (growth arrest specific 6)
- EDN2 (endothelin 2)
- SYNPO (synaptopodin)
- SREBF1 (sterol regulatory element binding transcription factor 1)
- SARNP (SAP domain containing ribonucleoprotein)
- ID1 (inhibitor of DNA binding 1)
- DYSF (dysferlin)
- LMBR1 (limb development membrane protein 1)
- SGCA (sarcoglycan alpha)
- ZDHHC12 (zDHHC palmitoyltransferase 12)
- CACFD1 (calcium channel flower domain containing 1)
- FKBP9 (FKBP prolyl isomerase 9)
- BIRC5 (baculoviral IAP repeat containing 5)
- MAGED2 (MAGE family member D2)
- FSTL1 (follistatin like 1)
- HES6 (hes family bHLH transcription factor 6)
- STARD8 (StAR related lipid transfer domain containing 8)
- APEX1 (apurinic/apyrimidinic endodeoxyribonuclease 1)
- PCOLCE (procollagen C-endopeptidase enhancer)
- TCEAL2 (transcription elongation factor A like 2)
- ANAPC15 (anaphase promoting complex subunit 15)
- RTL8C (retrotransposon Gag like 8C)
- DAG1 (dystroglycan 1)
- TNNT1 (troponin T1, slow skeletal type)
- PRC1 (protein regulator of cytokinesis 1)
- NONO (non-POU domain containing octamer binding)
- VASN (vasorin)
- MCM6 (minichromosome maintenance complex component 6)
- ELAVL1 (ELAV like RNA binding protein 1)
- MMP2 (matrix metallopeptidase 2)
- EMID1 (EMI domain containing 1)
- MAB21L4 (mab-21 like 4)
- DDIT4 (DNA damage inducible transcript 4)
- PCBP1 (poly(rC) binding protein 1)
- AURKA (aurora kinase A)
- SCCPDH (saccharopine dehydrogenase (putative))
- RHOBTB3 (Rho related BTB domain containing 3)
- TIAM2 (TIAM Rac1 associated GEF 2)
- PPM1G (protein phosphatase, Mg2+/Mn2+ dependent 1G)
- CPA4 (carboxypeptidase A4)
- FDFT1 (farnesyl-diphosphate farnesyltransferase 1)
- TGFBI (transforming growth factor beta induced)
- LOXL1 (lysyl oxidase like 1)
- SVBP (small vasohibin binding protein)
- ITGAE (integrin subunit alpha E)
- FEM1B (fem-1 homolog B)
- PRAME (PRAME nuclear receptor transcriptional regulator)
- CCDC74B (coiled-coil domain containing 74B)

Link: https://pubchem.ncbi.nlm.nih.gov/compound/49868481
